# CPC013 NEU 24H-s1085-10.0

Organism: Homo sapiens
Source: Enrichr library LINCS L1000 Chem Pert
Set type: genes differentially expressed after treatment with a drug or compound
Resource: https://clue.io/

Up-regulated or higher (51):
- AAGAB (alpha and gamma adaptin binding protein)
- ACAT2 (acetyl-CoA acetyltransferase 2)
- ADAM17 (ADAM metallopeptidase domain 17)
- ADCY9 (adenylate cyclase 9)
- AEN (apoptosis enhancing nuclease)
- AKR1C2 (aldo-keto reductase family 1 member C2)
- ANPEP (alanyl aminopeptidase, membrane)
- ARMC6 (armadillo repeat containing 6)
- ASB4 (ankyrin repeat and SOCS box containing 4)
- BAP1 (BRCA1 associated deubiquitinase 1)
- BHMT2 (betaine--homocysteine S-methyltransferase 2)
- BZW1 (basic leucine zipper and W2 domains 1)
- CA5BP1 (carbonic anhydrase 5B pseudogene 1)
- CCKBR (cholecystokinin B receptor)
- CCT8L2 (chaperonin containing TCP1 subunit 8 like 2)
- CDK10 (cyclin dependent kinase 10)
- CDKN2A (cyclin dependent kinase inhibitor 2A)
- CDO1 (cysteine dioxygenase type 1)
- CGREF1 (cell growth regulator with EF-hand domain 1)
- CHMP6 (charged multivesicular body protein 6)
- CLDN18 (claudin 18)
- CLOCK (clock circadian regulator)
- CNOT1 (CCR4-NOT transcription complex subunit 1)
- CREBL2 (cAMP responsive element binding protein like 2)
- DENR (density regulated re-initiation and release factor)
- DNMT3L (DNA methyltransferase 3 like)
- ECEL1 (endothelin converting enzyme like 1)
- EDA (ectodysplasin A)
- FBXO24 (F-box protein 24)
- FMR1 (fragile X messenger ribonucleoprotein 1)
- FOXO3 (forkhead box O3)
- GNAT1 (G protein subunit alpha transducin 1)
- H2AX (H2A.X variant histone)
- HAVCR1 (hepatitis A virus cellular receptor 1)
- HNRNPH2 (heterogeneous nuclear ribonucleoprotein H2)
- ITGA2B (integrin subunit alpha 2b)
- ITPR2 (inositol 1,4,5-trisphosphate receptor type 2)
- KLHL35 (kelch like family member 35)
- MEIS3P1 (Meis homeobox 3 pseudogene 1)
- MTF2 (metal response element binding transcription factor 2)
- NBR1 (NBR1 autophagy cargo receptor)
- PCMT1 (protein-L-isoaspartate (D-aspartate) O-methyltransferase)
- PMM2 (phosphomannomutase 2)
- SCP2 (sterol carrier protein 2)
- SNHG20 (small nucleolar RNA host gene 20)
- TMEM80 (transmembrane protein 80)
- UGGT1 (UDP-glucose glycoprotein glucosyltransferase 1)
- VAMP2 (vesicle associated membrane protein 2)
- WNT7A (Wnt family member 7A)
- WSB2 (WD repeat and SOCS box containing 2)
- ZNF586 (zinc finger protein 586)

Down-regulated or lower (127):
CACYBP, NR3C2, HMG20B, ALPK3, CLN5, CCDC170, ZNF79, ELOVL6, ECE2, ATP6V1C1, IPO7, CNOT4, OXA1L, ZNF787, AK2, API5, CRISP3, CALB2, CNPY2, IFNW1, STAMBP, USP7, CD36, ASGR2, ITGBL1,
ID4, ARHGAP33, IKBKB, NET1, DPT, ALDH6A1, EIF1AX, DMD, DTNB, TWF2, SLC25A46, FRMPD4, ABI2, GK2, ZNF783, PRCP, APOC4, BHLHE40, CALY, AICDA, TSSK2, PPIC, BCAM, GAPDH, GYG2,
ELAC2, ZNHIT2, ZNHIT6, MFNG, CBFA2T2, ABCF2, MYO10, ST8SIA2, ECPAS, UTP25, QARS, APOC1, LOC400084, CSGALNACT2, APOBEC3G, EIF5A, BIRC3, ADARB1, GFPT1, KHK, ZNHIT3, ATP2A3, CRIPT, ACTR5, PPID,
NUP153, ZSCAN5A, NR3C1, COLEC11, IDUA, CLEC7A, MTFR1, CALM1, NUP93, KCNA6, BRCA2, CNOT6, IKBKE, BABAM2, HNRNPL, RPA1, FBLN1, GAL, KCNQ2, EAF2, EEA1, ALDH4A1, KAT2B, GAPVD1, CYP1A1,
EFCAB11, PRR16, ATG12, RPL39L, ADCK2, SUV39H1, EPAS1, SRC, IL12A, KIFBP, L1CAM, KIAA0319L, TIMP3, ILK, CDC42BPA, CAMK2B, CREB1, CCL13, PRC1, TPD52L2, IL1R2, HBB, GABRR2, FGA, KLF3-AS1,
C11orf71, NAV2
